Organism: Homo sapiens
Source: Enrichr library LINCS L1000 Chem Pert
Set type: genes differentially expressed after treatment with a drug or compound
Resource: https://clue.io/

Up-regulated or higher (104):
- ABCA4 (ATP binding cassette subfamily A member 4)
- ABCC2 (ATP binding cassette subfamily C member 2)
- ADCY2 (adenylate cyclase 2)
- ADH5 (alcohol dehydrogenase 5 (class III), chi polypeptide)
- AKT1 (AKT serine/threonine kinase 1)
- ALDH18A1 (aldehyde dehydrogenase 18 family member A1)
- ALDOB (aldolase, fructose-bisphosphate B)
- AMT (aminomethyltransferase)
- AMZ2 (archaelysin family metallopeptidase 2)
- ANK1 (ankyrin 1)
- ANK2 (ankyrin 2)
- ANKRD12 (ankyrin repeat domain 12)
- ANXA2P1 (annexin A2 pseudogene 1)
- APC (APC regulator of Wnt signaling pathway)
- APEH (acylaminoacyl-peptide hydrolase)
- APOE (apolipoprotein E)
- ARID5A (AT-rich interaction domain 5A)
- ATG9A (autophagy related 9A)
- B9D2 (B9 domain containing 2)
- BAP1 (BRCA1 associated deubiquitinase 1)
- BLK (BLK proto-oncogene, Src family tyrosine kinase)
- BNC2 (basonuclin zinc finger protein 2)
- C11ORF48
- C2CD5 (C2 calcium dependent domain containing 5)
- CAPRIN1 (cell cycle associated protein 1)
- CBLL1 (Cbl proto-oncogene like 1)
- CCDC25 (coiled-coil domain containing 25)
- CCHCR1 (coiled-coil alpha-helical rod protein 1)
- CCL25 (C-C motif chemokine ligand 25)
- CD7 (CD7 molecule)
- CD81 (CD81 molecule)
- CDHR1 (cadherin related family member 1)
- CDKN2D (cyclin dependent kinase inhibitor 2D)
- CEP72 (centrosomal protein 72)
- CLN3 (CLN3 lysosomal/endosomal transmembrane protein, battenin)
- CNTN1 (contactin 1)
- COL8A2 (collagen type VIII alpha 2 chain)
- CORIN (corin, serine peptidase)
- CPA4 (carboxypeptidase A4)
- CREB1 (cAMP responsive element binding protein 1)
- CREB3L1 (cAMP responsive element binding protein 3 like 1)
- CRLF2 (cytokine receptor like factor 2)
- CROCC (ciliary rootlet coiled-coil, rootletin)
- CRYGC (crystallin gamma C)
- CTF1 (cardiotrophin 1)
- CYP2W1 (cytochrome P450 family 2 subfamily W member 1)
- DBH (dopamine beta-hydroxylase)
- DCAF10 (DDB1 and CUL4 associated factor 10)
- DENND5B (DENN domain containing 5B)
- DICER1 (dicer 1, ribonuclease III)
- DNAJC6 (DnaJ heat shock protein family (Hsp40) member C6)
- DPT (dermatopontin)
- DSE (dermatan sulfate epimerase)
- DSG1 (desmoglein 1)
- EBNA1BP2 (EBNA1 binding protein 2)
- EID1 (EP300 interacting inhibitor of differentiation 1)
- EIF3M (eukaryotic translation initiation factor 3 subunit M)
- EIF5B (eukaryotic translation initiation factor 5B)
- EP300 (EP300 lysine acetyltransferase)
- EPN2 (epsin 2)
- EPOR (erythropoietin receptor)
- ERLIN1 (ER lipid raft associated 1)
- FBXO9 (F-box protein 9)
- GAPDH (glyceraldehyde-3-phosphate dehydrogenase)
- GHRHR (growth hormone releasing hormone receptor)
- GRID2 (glutamate ionotropic receptor delta type subunit 2)
- GRN (granulin precursor)
- GTSE1 (G2 and S-phase expressed 1)
- H4C1 (H4 clustered histone 1)
- HCG4B (HLA complex group 4B)
- HDC (histidine decarboxylase)
- HDGFL3 (HDGF like 3)
- HSD17B11 (hydroxysteroid 17-beta dehydrogenase 11)
- HSPH1 (heat shock protein family H (Hsp110) member 1)
- JUN (Jun proto-oncogene, AP-1 transcription factor subunit)
- LOXL1 (lysyl oxidase like 1)
- LSM14A (LSM14A mRNA processing body assembly factor)
- LYRM1 (LYR motif containing 1)
- MAGEB2 (MAGE family member B2)
- MAIP1 (matrix AAA peptidase interacting protein 1)
- MELK (maternal embryonic leucine zipper kinase)
- MNAT1 (MNAT1 component of CDK activating kinase)
- MVB12B (multivesicular body subunit 12B)
- NPR2 (natriuretic peptide receptor 2)
- NPRL3 (NPR3 like, GATOR1 complex subunit)
- PKP3 (plakophilin 3)
- POLD4 (DNA polymerase delta 4, accessory subunit)
- PPARG (peroxisome proliferator activated receptor gamma)
- PTGDR (prostaglandin D2 receptor)
- PTK2B (protein tyrosine kinase 2 beta)
- RBM15B (RNA binding motif protein 15B)
- REX1BD (required for excision 1-B domain containing)
- RGS2 (regulator of G protein signaling 2)
- RRP8 (ribosomal RNA processing 8)
- SNCA (synuclein alpha)
- SOCS2 (suppressor of cytokine signaling 2)
- SPACA9 (sperm acrosome associated 9)
- STK25 (serine/threonine kinase 25)
- STXBP2 (syntaxin binding protein 2)
- SYNGR3 (synaptogyrin 3)
- TMEM258 (transmembrane protein 258)
- TMEM267 (transmembrane protein 267)
- XBP1 (X-box binding protein 1)
- ZNF586 (zinc finger protein 586)

Down-regulated or lower (52):
ABHD5, ADAM17, ADAP1, ADGRA2, AFF1, APOA1, ARHGDIA, ART3, ASB8, ATP2B4, ATXN2L, BAHCC1, BCL6, BHMT2, CACNB2, CADM4, CDC16, CEND1, CIZ1, CLTA, CMA1, CYP51A1, EED, EPS15, G6PC2,
GPR161, HNF4A, HTR5A, IDH1, KPNB1, KYAT3, LARP1, LINC00115, LINC01565, ME2, MYO1F, NR2E3, NUDT7, ODR4, OR10J1, P4HA2, PAFAH1B3, PLEKHH3, PROS1, PTPRC, RAD50, TGFBR2, TGM1, TMEM131L, TRAPPC6A,
YRDC, ZNF10

Set: CPC001 VCAP 24H-ag 592-10.0
